Organism: Homo sapiens
Source: Harmonizome dataset NIBR DRUG-seq U2OS MoA Box Gene Expression Profiles
Set type: drug perturbation
Association: gene-drug perturbation associations by differential expression of gene following drug perturbation
Measurement: gene expression by RNA-seq

Increased expression (2):
TIMM8B RPL36A-HNRNPH2

Gene list: AC-94-YX80_0.1uM
Dose=0.1uM, Loratadine (Novartis, 3957)
Link: https://pubchem.ncbi.nlm.nih.gov/compound/3957
